Organism: Homo sapiens
Source: Enrichr library LINCS L1000 Chem Pert
Set type: genes differentially expressed after treatment with a drug or compound
Resource: https://clue.io/

Up-regulated or higher (22):
- AGR2 (anterior gradient 2, protein disulphide isomerase family member)
- CD9 (CD9 molecule)
- CDH11 (cadherin 11)
- CLDN10 (claudin 10)
- DLK1 (delta like non-canonical Notch ligand 1)
- DNAJC12 (DnaJ heat shock protein family (Hsp40) member C12)
- FGFR3 (fibroblast growth factor receptor 3)
- HDGFL3 (HDGF like 3)
- IFI6 (interferon alpha inducible protein 6)
- JAM3 (junctional adhesion molecule 3)
- MLF1 (myeloid leukemia factor 1)
- NEFL (neurofilament light chain)
- NTRK2 (neurotrophic receptor tyrosine kinase 2)
- NTS (neurotensin)
- PCCB (propionyl-CoA carboxylase subunit beta)
- PCP4 (Purkinje cell protein 4)
- PDE8B (phosphodiesterase 8B)
- PLS1 (plastin 1)
- SCG5 (secretogranin V)
- SERPINA1 (serpin family A member 1)
- TSPAN6 (tetraspanin 6)
- TSPAN7 (tetraspanin 7)

Down-regulated or lower (54):
ADM, ARID5B, AZGP1, BTG1, CCNE2, CCNF, CD40, CD99, CDCA4, CDKN1B, CDKN1C, CEBPB, CEBPD, CITED2, CSTA, CXCL9, DDIT4, DNAJB1, EIF5, FADS1, FASN, FMO2, GATA2, GDF15, HILPDA,
HLA-DQB1, HOXA5, IGF1R, IGFBP7, IL1R2, KRT23, LUM, MAT2A, MYC, NCK1, NET1, NFIL3, NFKBIA, PDZRN3, PFKFB3, PROM1, PTGER4, RGS5, RND3, RPP38, SLC38A2, SOCS2, STX3, TFAP2A, TGM2,
TIPARP, TRIB3, TUBA4A, USP13

Gene set: LJP006 LNCAP 3H-mitoxantrone-3.33
